Organism: Homo sapiens
Source: Enrichr library LINCS L1000 Chem Pert
Set type: genes differentially expressed after treatment with a drug or compound
Resource: https://clue.io/

Up-regulated or higher (55):
- INSIG1 (insulin induced gene 1)
- GSN (gelsolin)
- TPD52L1 (TPD52 like 1)
- DNAJB2 (DnaJ heat shock protein family (Hsp40) member B2)
- JAG1 (jagged canonical Notch ligand 1)
- GABARAPL2 (GABA type A receptor associated protein like 2)
- DDX3Y (DEAD-box helicase 3 Y-linked)
- CRISP3 (cysteine rich secretory protein 3)
- GRN (granulin precursor)
- PLPP3 (phospholipid phosphatase 3)
- CDKN1A (cyclin dependent kinase inhibitor 1A)
- KAZN (kazrin, periplakin interacting protein)
- TIAM1 (TIAM Rac1 associated GEF 1)
- TSPYL5 (TSPY like 5)
- PALLD (palladin, cytoskeletal associated protein)
- LGMN (legumain)
- CDH1 (cadherin 1)
- STXBP1 (syntaxin binding protein 1)
- CIRBP (cold inducible RNA binding protein)
- RRAGC (Ras related GTP binding C)
- LAMC2 (laminin subunit gamma 2)
- H1-2 (H1.2 linker histone, cluster member)
- SPINT2 (serine peptidase inhibitor, Kunitz type 2)
- ASMTL (acetylserotonin O-methyltransferase like)
- RPS4Y1 (ribosomal protein S4 Y-linked 1)
- HSPA1A (heat shock protein family A (Hsp70) member 1A)
- MAP7 (microtubule associated protein 7)
- TANK (TRAF family member associated NFKB activator)
- AGR2 (anterior gradient 2, protein disulphide isomerase family member)
- CTSB (cathepsin B)
- TUBA1A (tubulin alpha 1a)
- SQSTM1 (sequestosome 1)
- COX7A1 (cytochrome c oxidase subunit 7A1)
- ADD3 (adducin 3)
- CCNG2 (cyclin G2)
- MFAP5 (microfibril associated protein 5)
- NOTCH2NLA (notch 2 N-terminal like A)
- BASP1 (brain abundant membrane attached signal protein 1)
- H2BC21 (H2B clustered histone 21)
- BZW2 (basic leucine zipper and W2 domains 2)
- VIM (vimentin)
- CYFIP2 (cytoplasmic FMR1 interacting protein 2)
- DDX17 (DEAD-box helicase 17)
- KRT7 (keratin 7)
- DSC2 (desmocollin 2)
- MACF1 (microtubule actin crosslinking factor 1)
- MYLK (myosin light chain kinase)
- FUCA1 (alpha-L-fucosidase 1)
- TLE1 (TLE family member 1, transcriptional corepressor)
- CCDC92 (coiled-coil domain containing 92)
- WIPI1 (WD repeat domain, phosphoinositide interacting 1)
- SECISBP2L (SECIS binding protein 2 like)
- DUSP10 (dual specificity phosphatase 10)
- NEAT1 (nuclear paraspeckle assembly transcript 1)
- AKR1B1 (aldo-keto reductase family 1 member B)

Down-regulated or lower (57):
ALB ALOX15B AREG ARHGDIA AUTS2 AZGP1 BCAT1 BCHE C7 CA12 CAV1 CCDC86 CCL20 CCL5 CFB CRYBG1 DES DNAJC12 EFS ELOVL6 FKBP5 HLA-DQB1 IFITM1 IFRD2 JADE2
KLK11 KRT18 LPAR6 LRIG1 LSM5 MAOB MRPL12 NDUFAF4 NIBAN1 NME4 P2RX5 PAICS PDLIM1 PIP PLA2G2A PLAAT4 PLAC8 PLOD2 POLE2 PTGER3 PXMP2 REEP1 RHOH RPS11 SPR
SRM STEAP1 TNNT1 TPSAB1 TPSB2 XIST ZBTB16

Gene set: LJP008 HT29 24H-I-BET151-0.37
